Cell-essential genes in DK-MG
Homo sapiens, BioGRID ORCS

To identify gene hits at an FDR < 0.05, ORCS estimated FDRs for the CERES Avana dataset using customized gold-standard positive and negative sets of genes. The custom positive set included genes essential in at least 90% of cell lines in both the CERES Avana dataset (PMID:29083409) and the 10 lines included in Bertomeu et al. (PMID:29038160). The custom negative set included genes essential in zero cell lines from one of the two datasets and in <=10% of the other dataset.

Cells: DK-MG (Glioblastoma Cell Line)
Setup: Timecourse, 21 Days
Phenotype: cell proliferation
Library: Avana (CRISPRn, knockout, Cas9)
Format: Pool, negative selection
Genes scored: 17670
Analysis: CERES
Hit criterion: Score.2 (FDR) < 0.05
Study: Meyers RM (2017), PMID 29083409

Hits (1667):
TBC1D3C, SARS1, POLR2L, PSMB3, AARS1, PSMA6, RAN, TXNL4A, RPL12, SNRPD1, VCP, PSMA3, RPS20, PSMA1, ANAPC11, RPL4, EIF2S1, INTS11, CDC45, CCT3, KIF11, RPS29, PLK1, RBM22, PRPF8,
CLNS1A, VPS25, SYS1, RPL23, HAUS1, HNRNPK, SF3A1, GINS2, PUF60, SNRPF, WEE1, POLE2, ATP6V1F, PDRG1, SF1, RPS9, SF3B5, CDC123, PRPF19, THAP1, NCAPG, CDC23, RSL24D1, POLR1C, CDK1,
SRSF2, KIF18A, ETF1, NHLRC2, DNAJC17, DHX8, PSMD7, KPNB1, YJU2, TARS1, NFS1, RUVBL1, PSMB5, EIF3CL, POLR2J, CDCA8, FAU, POLR2A, WDR82, SPC24, PSMD14, POLR2I, PAFAH1B1, BUB3, ATP6V1B2,
PRELID1, YARS1, SRSF3, SNRNP200, RPL9, ISCU, PPP1R2, SUPT5H, RPL18, DDB1, COPB1, RPS24, COPA, DTL, RPL10A, GTF2B, LUC7L3, TUBGCP2, TIMELESS, MED30, BUD31, PHF5A, NDC80, PSMB6, MASTL,
RPS15A, MAK16, PSMB4, LSM2, RRM1, SRSF1, INTS3, SMU1, RACK1, ATP6V1A, NUF2, RRM2, ALG11, RBM8A, DDX56, GPN2, CDC16, PSMA5, WDR43, NUP93, RPS11, RNGTT, ANKLE2, NIP7, TINF2,
ATP6V0C, RPL5, TRAPPC4, PSMC3, SBDS, SS18L2, DDX49, HYOU1, NEDD8, ECT2, GINS1, POLR3K, RPL37, CHMP6, CWC22, PRPF31, UBL5, ALDOA, TMED7, SNRPD2, POLR3A, CDT1, DONSON, NUS1, CTCF,
SLC39A7, CHAF1B, RPL8, U2AF2, PRC1, POLR2B, SRP54, FCF1, RRN3, YKT6, ALG1, COPS6, XAB2, PSMD3, WDR1, NCBP2, PSMA4, DYNLRB1, CDC27, PSMA2, TXN, CCND1, AURKA, CDC20, FARSB,
NEDD1, RNPC3, UTP15, CHMP4B, EEF2, CCT4, POLR1A, WBP11, MED11, PRPF38A, RAD21, TRAPPC1, SF3B4, DHX37, HAUS6, SNAPC1, ACTR2, MTREX, CDK7, DBR1, XRCC6, AURKB, SNRPB, DDX41, TBCC,
CHMP2A, SNRPA1, POLR3B, TRNT1, UTP4, COG3, SF3B3, TRMT112, TBCB, MTBP, PPWD1, RPS16, HSPA9, ECD, PSMA7, EIF3E, SMC2, PRIM1, TOP3A, RPL24, LRR1, HARS1, RPL27, RPS19, ALG2,
PSMD4, SNRPG, RAE1, MIS18BP1, UBTF, GPN3, RPS6, CFAP298, PPP4C, PCBP2, NUDT21, ELP3, EIF5, PCF11, CDC7, SDE2, LSM8, XPO1, DDX47, TAF6, RABGGTB, ATP6V1E1, RPL7A, TRIAP1, TSR1,
RPL32, ESPL1, TCP1, RPA2, INTS9, ERH, SRSF7, NOP2, RFC3, POLR2E, RPL26, NARS1, CDIPT, RPS28, PRPF38B, NIFK, RPA1, PSMD11, MMS22L, PFDN6, SNW1, PCNA, SEC13, SNAPC3, PMF1,
MYC, GGPS1, RPL14, DYNC1H1, RPS13, GPN1, NUP43, RUVBL2, TOMM22, GSPT1, FMC1-LUC7L2, EIF4A3, ATP6V0B, CIAO1, MFAP1, CIAO3, DPAGT1, H3C15, DUT, RPL35, RACGAP1, HSD17B12, PPIL4, VHL, SUMO2,
RPP40, HSPE1, LYRM4, HNRNPC, TBC1D3H, PELO, COPB2, CPSF4, SOD1, RPL7, TRAPPC8, WDR77, DNM2, BRF2, LSM3, UBR4, NCAPD3, SCFD1, SNU13, ANAPC2, TRAPPC3, USP36, URB1, PELP1, EIF3A,
CENPK, TICRR, CKAP5, YRDC, SUPT16H, POLR2D, STX5, RPL36, EIF1AD, POLR3F, SNRPE, EXOSC6, PSMB2, CNOT3, PMPCB, MCM5, CHERP, KCMF1, TIMM10, PMPCA, PSMG4, NELFB, COPE, SNRNP25, ZMAT2,
SLU7, TAF5, PDCD11, CCNA2, GUK1, DAD1, ACTL6A, POLD3, NRDE2, POLE, BCLAF1, PRPF3, GAPDH, NXF1, WDR12, RPS17, RPAP1, RPL6, SMARCB1, VPS41, PAK1IP1, PAM16, STX18, DDX10, SLC7A6OS,
SMG1, WDR75, ATP2A2, PRKRA, FBXO5, METTL16, NOP58, NOC3L, TOMM40, QARS1, EXOSC8, RPP21, IARS1, NMD3, ARL2, TUBG1, NVL, RABGGTA, ARMC7, POP5, KIN, EIF4A1, RBM39, CDC5L, TMEM258,
AKIRIN2, SYF2, CLP1, PAXBP1, PPP1R7, SRP72, ZPR1, PSMC5, NAA50, GINS4, CUL2, PRPF4, RPL3, PPP2R1A, CLTC, CCDC86, CHMP5, RPL31, NOP16, DCTN5, RPN1, CENPW, RPS14, RRP12, PRMT5,
COPS5, NAA15, CARS1, VARS1, PRPF6, SFPQ, SRCAP, SNRNP27, PWP2, RBM25, TAMM41, RPL37A, SEM1, EIF3M, DHDDS, ORC6, SAE1, SPC25, CPSF1, ZNF830, MIS18A, DARS1, RRP15, AIRIM, RPN2,
BORA, GINS3, INTS5, THOC7, ELOB, CTDP1, SUPT6H, SEC61A1, DHX15, RCC1, SNRNP35, ELP6, SART1, GTF3A, IK, CSE1L, EPRS1, BUD23, POLR2F, RBBP8, IPO13, CDAN1, RPS27A, PTK2, CRNKL1,
RAD51, ZBTB11, NSF, TONSL, COPG1, U2AF1, BRIX1, EBNA1BP2, RPS15, SSRP1, PABPN1, TRAPPC11, DDX55, ALG1L1P, TOP2A, CDC42, PRMT1, LTO1, MMS19, TNPO3, HEATR1, SPOUT1, ATP6V1G1, RPTOR, RPS3A,
ALG14, EIF3G, MED4, MCM7, DDX23, SF3A2, RBBP5, NUTF2, EXOSC2, KTI12, SART3, LTV1, CENATAC, CCT8, GTF2E2, ESF1, SRSF11, CACTIN, MZT1, SNRNP70, SMC4, RPS2, USP8, RPL17, TUBB,
CIAO2B, EIF3D, PFDN1, SNAPC5, DNAJC9, MARS1, IPO11, INTS1, KARS1, SBNO1, SEH1L, SMNDC1, UFM1, PSMC2, SETD1A, MED8, PPP1CA, HAUS5, NOL10, RPLP0, GEMIN5, RGPD6, DNAJA3, HDAC3, ZNHIT2,
EIF2B3, RPS3, RNPS1, UTP20, BMS1, TPX2, NACA, TOMM20, BIRC5, UBA5, RPP30, RPS8, PPP1R12A, UPF1, SMG5, PPP2CA, DCTN6, GNL2, POLR2K, CWF19L2, EIF3I, ZC3H8, CDC6, SNRPD3, RPSA,
NUP85, LSM4, PES1, SNIP1, KIF18B, THOC1, TSEN54, ZMYND8, SAP30BP, RPS7, RPL27A, PFDN2, HSPD1, ILF2, CHD4, COPS8, DDX54, PTPA, ANAPC4, DSN1, HNRNPU, CCT6A, ESS2, RRS1, CENPN,
ISY1, FBL, DCTN2, SEC16A, NOC4L, XRN2, SRBD1, POLR2C, INTS4, PPP1R10, POLR3H, CMTR1, UBA2, VPS13D, FOXD4, TUT1, ACTR10, MRGBP, NUP133, GRB2, MED17, NSMCE3, CRKL, ATP1A1, BANF1,
SMG6, TTC1, AFG3L2, INTS6, RBM28, DDX51, NOP14, POLR1E, RPL11, RNMT, CSNK2B, MCM2, ACTR6, RPS12, RPL13, CDK9, TMA16, NLE1, SNRNP48, NOB1, PHB1, VPS28, PSMG2, VMA22, WDR5,
COG2, RPS25, POLR3E, TAF8, GBF1, SF3B1, WARS1, CCT2, SMC3, POLR1H, SAP18, IMP4, PSMB7, TARDBP, ELP5, EFTUD2, HAUS4, POLA2, MBTPS1, PLA2G10, EEF1B2, TLN1, ZMAT5, NFYC, RMP64,
ACIN1, PGAM1, PFN1, NCAPH2, RPL18A, COPS3, CHAF1A, WDR74, TRAIP, HAUS3, LONP1, PCBP1, KRI1, EXOSC4, RPLP2, CRCP, EXOSC3, ANAPC5, CCNH, ACTR1A, ARCN1, ABCE1, CEP43, YARS2, ARFRP1,
GET3, NOP56, MEPCE, SDHD, MED7, SNAPC2, MDN1, PSMD13, SNF8, TAF7, COPS2, PSMC6, TERF2, AQR, MRPL21, FAF2, CDC73, DDX42, OR4F4, DMAP1, PSMD6, NOC2L, WDR55, NOP9, RPAIN,
SCAP, TANGO6, USP7, UBAP1, POLD1, POLR1B, SRRM1, USPL1, GTF2E1, ATL2, NOP10, RPL34, UBE2M, BCL2L1, RFT1, SMN2, SPTLC1, RPL19, GRPEL1, CUL1, OTOP1, POLR3C, ZNHIT6, PPP4R2, CEP192,
PPP1R11, PTCD3, SACM1L, FERMT2, TIMM23, HNRNPH1, PI4KA, KAT8, CPSF6, CDK2, CCT5, AQP7, RIOK1, PHB2, LARS1, RPL23A, EIF2B1, EP400, ANKRD20A2P, DDX27, DYNC1I2, NUP205, NSA2, EIF2B2, BUB1B,
PSMB1, WDHD1, TICAM2, KAT5, GTPBP4, SUPV3L1, FNTB, RSL1D1, RBM17, BOP1, PSMD1, TTC27, UQCRH, SUGT1, CTR9, INTS7, TUBGCP5, SRP14, RBMXL1, PPP1CB, DHX36, NMT1, MNAT1, TTI1, IFITM3,
ACTB, SF3B6, LSM6, CSTF1, MTOR, PSMD12, XRCC5, THOC5, ANKRD11, EIF3B, DHX33, RPS19BP1, CDCA5, DDX5, INO80, MRTO4, NUP88, CD2BP2, BYSL, NOLC1, AFG2B, RAD9A, COPS4, TMED2, ARL4D,
PLRG1, FEN1, NRF1, VPS33A, NUP54, CHEK1, CSTF3, TTI2, PPP1R15B, PPP1R8, MCMBP, GARS1, EXOSC5, VCPIP1, ST20-MTHFS, BRF1, YY1, RAC1, NCAPG2, SIN3A, ELP1, CHTF18, POLR2G, FNBP4, MSTO1,
RBM19, PPAN, UFD1, CHORDC1, SF3B2, PREB, SF3A3, DDX24, RPL38, PPA1, ANAPC1, NFYB, PTPN23, TRAPPC5, KDM2A, KDSR, C3orf38, RPP14, ROMO1, CENPT, USP5, VPS18, CHCHD4, PPP2R3C, ITGAV,
IPO7, RPL15, OSGEP, SEC61G, TBCD, RBM42, NDOR1, SON, KANSL3, PSAT1, RPL7L1, NOL9, EIF4E, DCLRE1B, SNRPC, PDCD2, GTF2A2, STRAP, NCBP1, SASS6, MAD2L1, TRRAP, CINP, KRABD5, SNRPB2,
RPS23, GTF2A1, CPSF3, UPF2, SKA3, NAPA, DTYMK, NUP98, GPS1, SYMPK, PPIA, ELOA3BP, SRF, PAF1, MOCS3, PPIL2, WDR7, GTF2H4, PRRC2A, CENPA, RBM48, SRSF10, SKP1, LSM7, MAD2L2,
VPS51, URM1, USP39, IPO9, MTRNR2L8, EWSR1, NPLOC4, SNRNP40, C19orf25, MRPL45, ALYREF, MCM4, WDR3, SGO1, MDM2, ATP6V1D, CIAPIN1, PKM, YEATS2, DYNLL1, TOPBP1, DDX11, UBE2I, NAE1, POLD2,
EIF5A, NAT10, PABPC1, KLC2, PGS1, FLII, ARIH1, NAA25, MED26, H2BC11, STON1-GTF2A1L, NCAPH, RFC2, WDR25, BUD13, EEF1G, MED9, EIF2B4, COQ4, THOC3, MPHOSPH10, VMP1, TAF1C, UTP3, SEPHS2,
DPH3, PRELID3B, SETD2, NUBP1, NAA20, DDX21, FIP1L1, WDR73, REV3L, ARF4, NEMF, PRPF40A, CEP85, CCT7, TPR, MCM3AP, HLA-C, CHMP7, RPS5, TERF1, BANP, POLR2H, ARGLU1, SFSWAP, BTF3,
SPDL1, SUGP1, GOSR2, CENPH, INCENP, CBLN1, DDX18, LSG1, EIF6, MLST8, ELAC2, KIF15, RPAP2, PNKP, SPTSSA, NOL8, LST1, DDOST, TUBGCP3, IMP3, CEBPZ, EMC3, GTF3C1, ZBTB7A, MRPS35,
PPME1, MRPS21, MT2A, DHX9, MED6, MIS12, ZNG1B, DDX59, MST1, SETD5, UBA3, CPSF2, C19orf53, FAM86B1, PDGFRA, BDP1, TTK, CDK12, PLK4, CSNK1A1, RICTOR, KDM8, BCAR1, CENPE, NUP214,
SNUPN, SEC63, ATP5F1B, ZNF492, UTP11, DPH6, CENPP, SUPT4H1, POT1, IL12RB2, ZBTB35, ELOVL1, TBCE, RNF40, PIK3C3, ZNF816-ZNF321P, CHTF8, PI4KB, TFIP11, RTCB, MRPS34, LYRM2, TBCA, AGAP6, PDAP1,
BARD1, EIF3H, CTU2, NOL12, WDR18, NDUFS1, COG8, UTP18, CHMP3, UFL1, SRFBP1, PSMD2, SENP6, STIL, EFL1, EEF1A1, EXOSC10, RANGAP1, NOL6, SOD2, POP1, NHP2, NPM1, FARSA, FNTA,
PNN, CDC37, SSU72, SLC39A10, RAD17, BAP1, ARGFX, AFG2A, INTS13, CDC40, ELMO2, CLSPN, NPIPA1, PDCD5, RBBP4, FIS1, TFDP1, E4F1, ITGB1, CTNNBL1, CCDC174, MED18, ZNF559, NUP62, NFRKB,
DENR, CCNK, INTS8, NFKBIE, PSMG3, ELL, ICE1, ANAPC13, TACC3, RHOA, SHQ1, FDXR, KIF2C, PWP1, SMARCE1, GEMIN6, KRT17, NUDC, INTS15, GEMIN4, IFITM2, NUCLEOLIN, YEATS4, SHOC2, OSTC,
EPOP, DR1, KNL1, GRWD1, UCHL5, CTDNEP1, KCNJ9, GSTT2B, KANSL2, POP7, MARS2, TSPYL5, TXNRD1, ALG12, INTS12, RPA3, ICE2, URI1, NAPG, ATP5F1E, EXOSC7, NCAPD2, DAXX, RHEB, PSTK,
MRPL10, MAT2A, SKIC8, MOK, RCL1, ATP6V1C1, RPS18, ARMC5, BRCA1, PCNX3, VARS2, FDX1, WNK1, KATNB1, AAMP, ORC1, HINFP, PIK3R4, CFDP1, KCTD10, PCID2, HSPA5, DHX16, SKP2, FOXC2,
TOP1, KRAS, MRPS23, EIF4G2, HSPA8, RAD51D, XRCC3, CAPZB, DRG1, SPRTN, PTTG1, HSP90B1, GTF2H1, DDX46, SOS1, WDR46, TMEM240, VPS35, PSMC1, ATP5F1D, TIMM44, MRPL33, OIP5, NUP107, H2BC14,
AHCTF1, RPAP3, EIF2S2, HNRNPM, GTF2F2, EIF1, GOLGA8K, RPS27, NSRP1, IARS2, RPS21, ACTR8, FAM133B, RAB4A, TBL3, DERL2, RPF1, SETDB1, BRCA2, GSDMA, ABCF1, RPF2, CPD, SPCS3, RHPN1,
ARID1A, NOL7, DDI2, PHAX, CCDC59, ATXN7L3, ZNG1C, U2SURP, FTSJ3, RUMY2, COG4, FOXD4L6, CCP110, STEAP2, RBAK-RBAKDN, EEF2KMT, DIS3, ZNF253, TGS1, GLRX5, MAPRE1, NGLY1, PPY, GABPA, EXOC3,
UTP23, ZBTB17, PPIE, PTCD1, DDX19A, GGTLC2, LENG8, XPO5, TEDC1, CACNB3, PYM1, FDPS, PDCL, CCIN, ITGB5, SLC25A48, JAZF1, ATP6V0D1, NUBP2, GOLGA6L1, SP2, FH, GPX4, ATF4, NOM1,
MAGOH, COG6, ATP6V1H, PPP6C, MRPS14, BRAT1, UBE2L3, E2F3, TUBA1C, EEFSEC, CDK6, LSM12, DNAAF10, RIOK2, MIOS, SMARCA4, NUP155, GNL3, SLBP, RINT1, LSM11, ZNHIT3, CHMP1A, KRTAP5-7, RANBP2,
CRLS1, EMC1, TP53RK, GNB1L, GPR61, MSRB1, HYPK, SRP19, C12orf56, ZNF676, SEC62, EIF3F, TSG101, OR5K2, NELFA, CDC26, ING3, COG1, PPIL1, SPDYE2, BUB1, NDUFA5, RNF4, VPS29, MON2,
PRKRIP1, CLDN5, HS6ST1, CCDC144NL, MCM10, DBF4, TEX10, ACTG1, GPX2, RPL29, CDK11A, SNAP29, TFRC, EXOC4, UQCRFS1, YJU2B, SPMIP6, HMGB1, EDC4, TUBGCP4, CYC1, RCC1L, GAR1, BRD4, ATP5F1C,
MRPL53, ISCA2, HMGCS1, EIF4B, VRK1, DDX52, CNOT2, CDC42EP2, PRAMEF6, TSFM, ATP5MF, TIPIN, B3GNT4, AGO2, NDUFS5, INTS14, SRSF6, NSL1, ILF3, NAV1, HNRNPL, INS, ZNF407, NAF1, UBE2G2,
YBX1, MCL1, LPA, GFM1, BRIP1, H2BC6, SOHLH1, PRPF18, CHST8, COX5A, CEP152, ASF1B, CADM4, POMP, ARPC4, GPHRA, MRPL28, NOL11, SOX10, HEXIM1, MRPL15, TSEN34, ERCC2, PRP4K, ABHD17A,
SRP68, SARNP, LETM1, MDH2, WDR24, RPLP1, MRPL27, NRBP1, DDX6, ALG8, COXFA4, MRPL57, RPL22L1, RNF8, KIF23, SEPSECS, NDUFAB1, RTRAF, TUBE1, ANKRD36, LAMTOR4, RTF2, MYL9, TREML2, TRMT61B,
STIMATE-MUSTN1, NELFE, PABIR1, FIBP, MRPL4, ORC4, NCKAP1, TEFM, EML2-AS1, NPIPA5, WDR70, DPPA2, NSMCE2, SLC25A26, AP2S1, RMI1, ISG20L2, SRP9, DHPS, UNC50, DCTN3, GATA3, COX6C, PA2G4, RBBP6,
UQCRQ, EIF2B5, TARS2, AASDHPPT, DNAJC8, NFE2L1, HSCB, HNRNPUL2, KIF14, BRK1, TRIP6, SERF2, SRRM2, VKORC1L1, MED22, DPM2, TUBGCP6, NME5, TIMM13, RAB18, KBTBD2, ODR4, GTF2H2C, TAF2, RAB1B,
GFER, NKAPD1, RPL41, C1QTNF4, HARS2, KRT10, TM7SF2, DET1, UQCC1, SKA1, SLC35B1, ZDHHC7, MGAT1, PNISR, C1QBP, COX17, AK6, NR2C2AP, POLRMT, EGLN1, H2BC4, MYT1L, LSM5, ABHD13, TEF,
MRPS6, TMSB10, YAE1, MOG, SNAPC4, TIPRL, LCE1C, USP37, NOTCH2NLA, GET1, ZFC3H1, CFL1, TOX4, TRMT5, SYVN1, DCTN1, POLR3D, HJURP, UBE2S, TUBB8, TSEN2, TPI1, TPRKB, SGO2, NUP58,
ATMIN, EMC4, RNASEH2C, MKRN1, HMGN2, MRPL39, LRRC37B, VIRMA, PTRH1, NGFR, PTPMT1, PSMC4, NBPF3, YPEL5, NBAS, BLOC1S3, NAIF1, PIK3CA, SURF4, CYCS, MVK, CCNB1, CTU1, JUN, ZW10,
ACTR3, CCDC124, MARK2, ACHE, USE1, TUSC3, ZCRB1, PNPT1, GTF3C5, ADRM1, LRPPRC, IRF5, H3-3A, CHTOP, JHY, COQ5, FAM25G, JAG1, EXOC1, SEC24A, MED10, PEX1, TGIF2-RAB5IF, STAT5A, RABL2A,
CASC3, KHDRBS1, ANAPC10, RTEL1, EMC7, CTBP2, H3C13, NSMCE1, AARS2, TAF1A, CACNA1G, PTPN11, MRPL20, PIGH, SEC61B, QRICH1, PNPLA2, SLMAP, HSD11B1L, URB2, PXN, DROSHA, TAF1B, CYB5R4, GTF2F1,
PPP1CC, TSSK3, LENG1, PPRC1, PON1, MSL1, MZF1, STRIP1, ACOT12, ACD, LAMTOR3, RSRC2, MCRS1, RPE, RAD51C, LIMS1, RASA4, ZFP69B, VPS54, POLR1F, RIC1, UBC, TPT1, DICER1, COIL,
PALB2, H2BC13, DDX20, RGPD2, CSDE1, TAF4, CRIPTO, DCTN4, PCED1B, LINC03124, ERCC4, BLTP2, PSMG1, TRIM49C, MYH9, MRPS18A, SNX17
